Organism: Homo sapiens
Source: Enrichr library LINCS L1000 Chem Pert Consensus Sigs
Set type: genes differentially expressed after treatment with a drug or compound
Resource: https://maayanlab.cloud/sigcom-lincs/#/Download

Up-regulated or higher (247):
DPP4, HSPB8, MFSD12, SPTAN1, DBI, PBX3, NACC2, LASP1, MAP1A, DHCR7, SLC7A7, TUBB4B, HNRNPU, PRKCA, RNASE2, HMGCS1, JPT1, CTSH, RAB31, ICMT, GPC1, SIRPA, TMEM255A, MNDA, DHCR24,
NES, PHLDA2, PRC1, SHCBP1, HBD, GATAD2A, MDFIC, VCL, CEACAM6, TGM2, CCNA2, ECPAS, SMAGP, CXCL6, DPYD, PI3, LMNB2, NR2F2, CCND1, KLK10, CCNB1, TM4SF1, UCHL1, NEFH, STX1A,
AHNAK, PRRG1, RREB1, ACSL1, G6PD, ZC3HAV1, HSPH1, MYO5A, PHLDA1, NAV3, TNC, MSMO1, PGD, KCTD12, ASPM, TXNRD1, MAP4K4, VCP, PTPRE, CYP1B1, NETO2, EPB41L3, NEFM, SHB, MED1,
TGFB1, SERPINB3, BAG3, STMN2, TTN, ABCA3, IDH1, ALOX5, PPP2R3A, TCN1, FOXD1, TFRC, ADAM19, NRIP1, WNT5A, RHCG, CCND3, RAB3B, EMP3, DNAJB1, PRUNE2, RRM2, LMNB1, CENPF, BUB1B,
AQP3, NUP50, PARM1, RRM1, GLCE, SCG2, FASTKD5, SLC39A8, PDZK1IP1, P3H2, KPNA2, CLCN3, TBC1D9, PRKACA, TUBB2A, PLAC8, TOP2A, AUTS2, KLK11, RTN1, RAP2A, KYNU, MSN, DOCK10, GTSE1,
ADGRE5, SELENBP1, ZWINT, DYNC1H1, KIF23, TFPI2, CAV2, HSPA1A, ITGAM, HEATR1, MACF1, GLIPR1, TXN, FOXM1, KIF11, HSPD1, TUBB3, TSPAN8, KTN1, CD40, SLC7A8, GAL, ME1, NRXN3, EMP2,
GALNT7, MAP1B, SYNCRIP, ALDH3A1, HK3, SH2B3, GCLM, KIF20A, GPRC5A, CCR2, CDC20, MYOF, ADM, PKM, EFNA5, ITGA5, DST, MAT2A, HNRNPAB, ARID1A, HACD3, NQO1, HSPA8, SLC16A4, LCP1,
POP1, LXN, CDC25B, MLLT11, MS4A3, MAFB, CTSZ, PAK2, RAD23B, SLC7A11, PXN, TPX2, DNAJA1, NTS, FHOD3, ALCAM, GABRE, EPHA2, ZMIZ1, TKT, CA12, TFF1, CRYBG1, S100A12, INSR,
MALL, DNAJC9, HMOX1, BDNF, CBX5, DEFB4A, NRP1, DSG3, BICD2, CSTB, OLFM1, CA2, STEAP1B, SOAT1, KEAP1, HOXC6, NPY1R, NID1, ENG, HNRNPA2B1, KLK6, RBM47, AKR1B10, WWTR1, AFF1,
CEACAM5, PCYOX1, CEP55, THBD, NELL2, EIF4G1, SCD, ADGRL2, LARP1, ABCC1, QPCT, TUBA4A, PIR, STEAP3, ENOPH1, CERS2, PCLAF, MKI67, FOSL1, HHEX, CENPE, KIF4A

Down-regulated or lower (243):
ABCG1, ACTA2, ADIPOQ, AKR7A2, AKR7A3, ALDH6A1, ANKRA2, AP3S1, APOD, AREG, ASPN, ASRGL1, ASS1, ATF3, BDH2, BECN1, BIK, BNIP3L, BST2, BTBD3, BTG3, C1QTNF3, C1R, C1S, C3,
CADM1, CCDC28A, CCL4, CCNB1IP1, CCNG2, CD9, CDKN1B, CDKN2A, CEBPD, CFB, CFH, CHIC2, CHMP4A, CHRDL1, CILP, CIRBP, CLEC2B, COG2, COL11A1, COL15A1, COMP, COPS7A, CP, CPNE1, CRIP1,
CRIP2, CRISPLD2, CRYL1, CTSK, CXADR, CXCL13, DCN, DCTN6, DDB2, DDHD2, DDIT3, DEPTOR, DIABLO, DNAJB9, DPM3, DPT, DSP, DUSP11, DUSP2, ECM2, EFNA1, EGR1, EGR3, EMX2, ENPP1,
EPCAM, ERGIC3, FAHD2A, FAM107A, FAM162A, FAP, FBLN1, FBLN2, FEZ1, FMOD, FNTA, FOS, FOSB, FXYD1, GABARAPL2, GADD45B, GAS1, GAS6, GCAT, GPM6B, GRAMD2B, GSTZ1, GTF2B, HBP1, HOOK2,
HSD17B8, ICA1, ICAM3, IFI27, IFI35, IFI6, IFITM1, IFT20, IGF1, ING4, INHBA, IRF9, ISG15, ISG20, ISLR, ITGB4, ITM2A, JAM2, KLF9, KLHDC2, KLHL24, KRAS, KRT17, KRT5, KRT7,
LAGE3, LAMP5, LETMD1, LGR5, LMCD1, LMOD1, LPL, LUM, MAFF, MAP1LC3B, METRN, MFAP5, MFGE8, MGMT, MLF1, MNAT1, MPPED2, MT1E, MT1F, MT1G, MT1M, MT1X, MUC16, MXI1, MXRA5,
MXRA7, NAB1, NELFE, NENF, NFIL3, NME7, NR1H3, NUAK1, OARD1, OSR2, OXLD1, PARP2, PCK1, PDE8B, PDGFRA, PDGFRL, PDLIM3, PEG3, PHGDH, PID1, PKIG, PLEKHB1, PLIN1, PLPP1, PLTP,
POLR1D, POLR2G, POSTN, PPIC, PPP2R3C, PRDX4, PRKCZ, PSME1, PSMG2, PTBP2, PTGS2, RAMP1, RARRES2, RBP4, RCN2, RELB, RNMT, RPA3, RPL10A, RPL36, RRAS2, RSAD2, S100A2, SAT1, SCGB1D2,
SCGB2A1, SCRG1, SCUBE2, SERPINA3, SERPINA5, SERPINF1, SESN1, SFRP4, SHMT2, SLC39A14, SNAI2, SOCS2, SOD2, SORBS1, SPARCL1, SPON1, SPRED2, SPRY1, SSR4, SULF1, THBS2, THY1, TIMM17B, TIPARP, TKTL1,
TMEM134, TMEM231, TMEM258, TMEM45A, TMEM50B, TMPRSS3, TOX, TSC22D1, TSC22D3, TSPAN13, TXNIP, UFM1, UXT, VEZF1, VTCN1, WDR45, YIF1A, ZNF395

Gene set: Triacsin-C
